# Increased drug resistance in MOLM-13, Venetoclax

Organism: Homo sapiens
Source: BioGRID ORCS
Library: CRISPRn Metabolically Focused Library (Wood, 2019) (CRISPRn, knockout, Cas9)
Format: Pool, negative selection
Genes scored: 2325
Analysis: Log2 (TS)
Hit criterion: Score.1 (Gene-level Three Score (TS)) < -0.914
Study: Lin KH (2019), PMID 30773463

Hits (352):
ENO1 RPS5 SLC25A1 ATP5F1A NME6 PPP6C RPL37A RPL11 RPL38 RPS27A CHKA RPL34 ALDOA DTYMK GSS U2AF2 RPL27 G6PD PFAS SF3A1 PGK1 RPS11 RPL37 HSD17B10 DLD
RPL31 RPLP2 TXNRD1 HPRT1 RPL18A PPM1D RPL12 UQCRC2 ATP5F1B RRM1 SF1 PPAT GMPS RRM2 RPS8 GCLC PYROXD1 ACBD4 PIK3C3 GOT2 COA5 PGD RPL19 UROD NDOR1
SMC3 PPP2R2A SHMT1 PPM1G RPS6 XPO1 ATP6V1A GALE CTPS1 MECR RNGTT RPL4 GPX4 SEPHS2 ABCF1 UGP2 COQ6 PTPMT1 FXN AGPAT1 SF3B3 SDHA GMPPB TPI1 SEPHS1
CERS2 SLC25A28 SLC25A26 RPL30 MTHFD1 RPS7 DHFR FDXR SPTLC2 RPL7 RARA RPS4X UQCRH ACO2 ATP2A2 GCSH COX15 ATP6V1F KDSR PPA1 ACLY GUK1 HMBS SLC25A37 PGM3
U2AF1 YY1 SDAD1 FDX1 ATIC AHCY TYMS LRPPRC ITPK1 BRD8 RFK PTGES3 DLST RPS17 SLC6A17 SF3B2 NADK SOD2 PAICS SLC11A2 PMM2 RPL36 RPL3 CACNA1G ATP1A1
ALAD CLIC6 DHODH PMVK PPCDC SF3A2 PSMD7 GFPT1 ATPAF2 RPS15 RPS18 SLC35A2 PKM PPP4C RPE SLC3A2 RILPL2 SLC38A2 GART HSD17B12 UROS DHRSX GCK PDXK HCN1
SPTLC1 COASY TECR PPP5C SRSF3 SSU72 OGDH RDH8 SLC43A3 COX20 ATP5F1E OXSM MGAT1 DAD1 RPL35A RUVBL2 DUT PTPN23 CAD APRT KDM1A SF3B4 TAP1 SLC25A19 NR4A2
ADSL SLC25A3 CYCS ATP5F1D ELOVL1 RXRA FECH SUPV3L1 IMPDH2 SOD1 SDHC AK2 RPL13 SLC49A4 SUCLG1 SARDH RPL14 RPSA SSH2 USP39 PPP2CA PI4KA PAPSS2 RPL7A GPT
HMGCS1 ABCD4 ASAH2B ADAD2 PGAM1 PPP1CB ANKH PAPSS1 ETFB KCNQ5 CTDNEP1 UMPS ATP6AP2 SCO2 RXRB SLC6A7 INPP4B PPP2R1A CA9 SLC10A5 HMGCL SCN7A BDH1 TKT TRPV3
PGM2 UBASH3B HLCS FADS3 ABCB7 SLC4A2 FLAD1 ATP6V1D GAPDH RPS24 PPP1CC RPN2 PPARD SRCAP MTRR PTPRA RPL26 MVK AHCYL1 PRKAG1 SLC6A8 MAGEB4 SLC39A4 HSD17B1 CACNG4
KCNH8 CYP27B1 CHRNA10 CDC25B ARSJ COX11 PNPLA7 PIP5K1C SCLY GGTLC2 GDPD3 ARSL PRKAA1 RPL6 HMGCR GNPNAT1 PDE4B CACNA1A SF3B1 PTEN SUPT6H KCNH7 RPL35 DUSP10 SLC18A1
RPS13 UQCRB KCNK17 SLC16A5 GGT6 SCN5A TNS2 PRDX1 HMX1 KCNA4 COX5A APEH FUT6 RYR3 ALX3 CS QARS1 B4GALNT1 L2HGDH NR4A1 ADK PRKAB2 CYB5D2 SSH3 SCN9A
RPAP2 FPGS ARSF ABCE1 ZNF207 SLC38A1 SUCLA2 KDM1B EXTL1 KCNH2 SLC4A5 ADSS2 ABCG5 ATP8A2 SOAT2 LPO TRPM5 DUSP2 PDE9A CA5A CYP2E1 SLC22A8 SLC15A3 RPL23A PON1
VDAC2 SLC15A2 ATP5F1C ASMTL IDI1 ENPP1 SF3B5 ENO2 SLC25A44 ABCF2 RPIA ACER1 SLC9A3 ATP5PD SLC2A1 VCP PTPN11 SLC7A2 SLC6A3 SLC16A13 EXTL2 GNE MPI UBA1 CES1
SLC1A5 RPA2

Cells: MOLM-13 (Acute Myeloid Leukemia Cell Line)
Setup: Drug Exposure, 4 Weeks, Venetoclax
Phenotype: response to chemicals
